CA-08-ON66_1uM
Homo sapiens, Harmonizome dataset NIBR DRUG-seq U2OS MoA Box Gene Expression Profiles

Dose=1uM, 3-Cyano-5-(trifluoromethyl)benzyl 4-(4-(1H-1,2,3-triazol-4-yl)butanamido)piperidine-1-carboxylate, Autotaxin inhibitor targeting ENPP2 (Novartis, 86722709)

Link: https://pubchem.ncbi.nlm.nih.gov/compound/86722709
Set type: drug perturbation
Association: gene-drug perturbation associations by differential expression of gene following drug perturbation
Measurement: gene expression by RNA-seq

Increased expression (1):
PPDPF
